3d CHplusDS-Na
Rattus norvegicus, Enrichr library TG GATES 2020

Set type: genes differentially expressed in rat or human cells and tissues after a compound
Resource: https://toxico.nibiohn.go.jp/english/

Genes (108):
- Kif20a (kinesin family member 20A)
- Als2cl (ALS2 C-terminal like)
- Rrm1 (ribonucleotide reductase catalytic subunit M1)
- Mx1 (MX dynamin like GTPase 1)
- Fam89a (family with sequence similarity 89, member A)
- E2f5 (E2F transcription factor 5)
- Dyrk2 (dual specificity tyrosine phosphorylation regulated kinase 2)
- Gpt2 (glutamic--pyruvic transaminase 2)
- Foxm1 (forkhead box M1)
- Cks2 (CDC28 protein kinase regulatory subunit 2)
- Dut (deoxyuridine triphosphatase)
- Dnajc9 (DnaJ heat shock protein family (Hsp40) member C9)
- Cotl1 (coactosin-like F-actin binding protein 1)
- Il33 (interleukin 33)
- Zfp367 (zinc finger protein 367)
- Angptl4 (angiopoietin-like 4)
- Hmgcr (3-hydroxy-3-methylglutaryl-CoA reductase)
- Psmb8 (proteasome 20S subunit beta 8)
- Odf2l (outer dense fiber of sperm tails 2-like)
- Gimap4 (GTPase, IMAP family member 4)
- Spc24 (SPC24 component of NDC80 kinetochore complex)
- Ube2t (ubiquitin-conjugating enzyme E2T)
- Cyp2u1 (cytochrome P450, family 2, subfamily u, polypeptide 1)
- Trim37 (tripartite motif-containing 37)
- Mnd1 (meiotic nuclear divisions 1)
- Cyp51 (cytochrome P450, family 51)
- Fmo3 (flavin containing dimethylaniline monoxygenase 3)
- Cav2 (caveolin 2)
- Plscr1 (phospholipid scramblase 1)
- Nfkbiz (NFKB inhibitor zeta)
- Slc3a1 (solute carrier family 3 member 1)
- Spc25 (SPC25 component of NDC80 kinetochore complex)
- Akr1c3l1 (aldo-keto reductase family 1 member C3-like 1)
- Prim1 (DNA primase subunit 1)
- Ccdc93 (CCC complex scaffolding subunit CCDC93)
- PRSS43
- RT1-CE16 (RT1 class I, locus CE16)
- Cdc50b (cell division cycle 50 P4-ATPase accessory subunit B)
- Yeats4 (YEATS domain containing 4)
- Prlr (prolactin receptor)
- Ect2 (epithelial cell transforming 2)
- Cdkn3 (cyclin-dependent kinase inhibitor 3)
- Aurka (aurora kinase A)
- Cdca8 (cell division cycle associated 8)
- Ifgga2l1 (interferon-gamma-inducible GTPase 2 like 1)
- Ugt2b1 (UDP glucuronosyltransferase 2 family, polypeptide B1)
- C18h18orf54 (similar to human chromosome 18 open reading frame 54)
- Birc5 (baculoviral IAP repeat-containing 5)
- Kif20b (kinesin family member 20B)
- Bend7 (BEN domain containing 7)
- Rufy3 (RUN and FYVE domain containing 3)
- Mmd2 (monocyte to macrophage differentiation-associated 2)
- Kif14 (kinesin family member 14)
- Orm1 (orosomucoid 1)
- Atp1b1 (ATPase Na+/K+ transporting subunit beta 1)
- LOC100909491
- Akr7a3 (aldo-keto reductase family 7 member A3)
- Dscc1 (DNA replication and sister chromatid cohesion 1)
- Ddx60 (DEXD/H-box helicase 60)
- Mfhas1 (multifunctional ROCO family signaling regulator 1)
- Ccdc77 (coiled-coil domain containing 77)
- Mboat1 (membrane bound glycerophospholipid O-acyltransferase 1)
- Kif22 (kinesin family member 22)
- Otud1 (OTU deubiquitinase 1)
- Bub1 (BUB1 mitotic checkpoint serine/threonine kinase)
- Cenpq (centromere protein Q)
- Zwilch (zwilch kinetochore protein)
- Mcm6 (minichromosome maintenance complex component 6)
- P2ry2 (purinergic receptor P2Y2)
- Jpt1 (Jupiter microtubule associated homolog 1)
- Ncapd2 (non-SMC condensin I complex, subunit D2)
- Cryl1 (crystallin, lambda 1)
- Saxo6 (stabilizer of axonemal microtubules 6)
- Nuf2 (NUF2 component of NDC80 kinetochore complex)
- Ephx1 (epoxide hydrolase 1)
- Map4k4 (mitogen-activated protein kinase kinase kinase kinase 4)
- Wee1 (WEE1 G2 checkpoint kinase)
- Cenpk (centromere protein K)
- Ifit3 (interferon-induced protein with tetratricopeptide repeats 3)
- Lpin1 (lipin 1)
- Pdzrn3 (PDZ domain containing RING finger 3)
- Sgo1 (shugoshin 1)
- Kif23 (kinesin family member 23)
- Sult2a6 (sulfotransferase family 2A, dehydroepiandrosterone (DHEA)-preferring, member 6)
- Gclc (glutamate-cysteine ligase, catalytic subunit)
- Ccna2 (cyclin A2)
- Smc2 (structural maintenance of chromosomes 2)
- Acat2 (acetyl-CoA acetyltransferase 2)
- Spag5 (sperm associated antigen 5)
- Trim24 (tripartite motif-containing 24)
- Mageh1 (MAGE family member H1)
- Cdca2 (cell division cycle associated 2)
- Esco2 (establishment of sister chromatid cohesion N-acetyltransferase 2)
- LOC100911030
- Ube2b (ubiquitin-conjugating enzyme E2B)
- Sapcd2 (suppressor APC domain containing 2)
- Ms4a6a (membrane spanning 4-domains A6A)
- Mcm10 (minichromosome maintenance 10 replication initiation factor)
- Pex11a (peroxisomal biogenesis factor 11 alpha)
- Ncaph (non-SMC condensin I complex, subunit H)
- H2az1 (H2A.Z variant histone 1)
- Azin2 (antizyme inhibitor 2)
- Cyp26a1 (cytochrome P450, family 26, subfamily a, polypeptide 1)
- Pclaf (PCNA clamp associated factor)
- Tubb5 (tubulin, beta 5 class I)
- Usf3 (upstream transcription factor family member 3)
- Mad2l1 (mitotic arrest deficient 2 like 1)
- Melk (maternal embryonic leucine zipper kinase)
